Organism: Rattus norvegicus
Source: Enrichr library TG GATES 2020
Set type: genes differentially expressed in rat or human cells and tissues after a compound
Resource: https://toxico.nibiohn.go.jp/english/

Genes (577):
Cdkn1a, Gsr, Gulo, GM20517, Gclc, Vcl, Mbnl2, App, Adamts9, Mup4l1, Dglucy, Ccdc167, Nfic, Pla1a, Abhd4, Hace1, Lox, Mok, Kif22, Sulf2, Atxn1l, Nrcam, Nhlrc2, Txlng, Klhl9,
Adam15, Lin52, Serpina4, Cebpz, Abcc3, Mapkapk2, Ppp2r1b, Ptprs, LOC102550246, Crym, Fat1, Sik2, Nxf1, Mki67, Knstrn, Srsf6, Cpq, Cimap1b, Pfkfb1, LOC100912606, Sgcb, Aen, Bche, Ccnb1, Slc1a2,
Pdgfc, Frmd8, Abcb1a, Fbln5, Igf2r, Cyp4f6, Dio1, Igfbp2, Wwox, Aldh1a1, Phtf2, Aptx, Cyp2a1, Ethe1, Cidea, Tmem37, Fhit, Mrps18b, Ugt2b1, Rad51b, Itgav, Racgap1, RPL31-PS25, Enc1, Mgst2,
Abhd6, Top2a, Rad23a, Hyal3, Pias3, B3glct, Ccdc80, Ube2o, Rpp21, Uri1, Ccnb2, Ccdc125, Ptprf, Apol9a, Angptl4, Sult2a6, Cdkn3, Mak16, Plaat3, Tbcel, Mix23, Rab30, Tm7sf2, Lrtm2, Afm,
Crybg2, Me3, Chdh, Pabpn1, Hsdl2, Nudt6, Rsad2, Kcnj8, Ghrl, Ca3, Slco1a6, Eola1, Acot2, Smim14, Mtif2, Cr1l, Dus1l, Gnai3, Gckr, Slc35e3, Zfp688, Hapln3, Lyve1, Inpp1, Rgs3,
Slc37a4, Fzd1, Slc2a5, Slc13a4, Selenop, Stk24, Apol7a, Rangrf, Cmya5, Limk2, Eci1, Nfx1, Gstm3, Hbb-b1, Zfp874b, Cdca3, Bbc3, Tagln, Prc1, Cables2, Rb1, Cryl1, Ergic1, Paqr9, Gstt1,
Crot, Rpl19, Stac3, Fabp5, Hykk, Acsl3, Yars2, Cdc20, Esr1, Mdm2, Pdk1, Mafb, Traf4, Ctf1, Naprt, Aldh1b1, Nsdhl, TMEM170, Cdc25b, Zfhx3, Slc25a21, Atp7b, Pbk, Slc22a8, Col8a1,
Nectin3, Metap1d, Dhrs1, Fam89a, Plekhb1, Cyfip2, Mims2, Man2b1, Slc28a2, Tubb5, Pygl, Cyp2u1, Ablim3, Nectin2, Slc17a3, Slc4a4, Adam8, LOC100912167, Rbm43, Lig4, Fbxo46, Cyp3a23-3a1, Eml4, Sptbn2, Myl9,
Vnn1, Immp2l, Mbnl3, Pmm1, Arl6ip1, Ctr9, Gstt3, Slc44a4, Lgalsl, Ass1, Clec2d2l2, Kif23, Selenos, Cxcl11, Tinf2, Acad8, Ccna2, Abhd8, Tmem106b, Pclaf, Fndc4, Sri, Tardbp, Gas6, Lepr,
Srxn1, LOC257642, Fgl1, RT1-CE5, Sparc, Nusap1, Hexd, Slc45a3, Nt5e, Unc5cl, Dnajc21, Igfals, Raph1, Npas2, Cenpf, Slc16a13, Gpt, Slc6a8, Dab1, Cemip, Elovl5, LOC102554630, Gna14, Ccnf, Smarca2,
Entpd5, Mllt3, Acaca, Ano7, Slc25a44, Pter, Pip4p2, Igsf11, Arsk, Slc9a9, Abcc8, Bckdk, Arhgap35, Tnfsf13, Lgals9, Shcbp1, Rprm, Nfe2l2, Cxcl1, Neu2, Col1a2, Cyria, Gas5, Acsm2, Klrg1,
Abcc9, Vps36, Cdca8, C2h4orf46, MUP8, Hebp2, Aimp1, Kif20b, Ugt2a1, Gsta3, Kansl1, Atp6v1d, Rnf169, Tsc22d1, Pdgfrb, Zmat3, Pea15, Cenpk, Coq10a, ZFP750, LOC102554398, Ifrd1, Lmo7, Cmtm6, Polr2m,
Ssr3, Gpld1, Cars1, Praf2, Lima1, Lrrc51, E2f2, Hprt1, Arhgef28, Rbbp8, Tk1, Adipor2, Sfmbt1, Nat8, Kif20a, Nphp1, Csrp1, Flvcr2, Akr7a3, Acot4, Foxh1, Khk, Rps27l, Decr1, Crem,
Cyp4a1, Alox15, Eps8l2, Aqp7, Lrp2, Ech1, Nkiras1, Casp3, Ero1a, Ostm1, Fam43a, Aurka, Sgca, Rgs2, Mtmr7, Edem1, Ermard, Phc1, Vxn, Surf4, Atp5if1, Slc5a6, Tkfc, Awat1, Krt79,
Casp6, Kif11, Irs3, Ednra, Mest, Zfp68, Atrn, Ccng1, Nthl1, Aldh1l2, Cyp1a2, Chmp4c, Sectm1b, Rasgef1b, Cyp2j4, Zfp202, LOC100909491, Gria3, Serpina7, Mybl1, Slco1a4, Slc20a1, Dap, Ube2c, Trim24,
Bmf, Chpt1, Acp3, Thyn1, Klhl7, Sdf2l1, Scd, Wwc3, Mdh1, Colgalt1, Slco2b1, Pik3c2g, TCPM1, Igfbp3, Idh2, Macf1, LOC501038, Sbds, Crat, C8h11orf65, Borcs8, C18h18orf32, Ppp1r3b, Nhej1, Gstm2, Gsta4,
Tacc3, Tmem79, Dclre1a, Ugt2b34l1, Inhbe, Pla2g12a, Fstl1, Cyp2t1, Tcf19, Nuf2, Ablim1, Mcm6, Mcm10, Hadhb, Lama5, Slc10a2, Zpr1, Nrep, Mgmt, Cdk1, Champ1, Zwint, Bub1, Ints4, Tp53inp1,
Mtrf1l, Gjd3, Nek6, Lrpprc, Hibch, Rab2b, Cdc50b, Anxa7, LOC100910558, Gys2, Abhd2, Lipc, Sult2a2, Lect2, Hspb6, Stambpl1, Kifc1, Zftraf1, Ect2, Slc17a5, Scfd2, Btbd10, Slc17a1, Cdkn1c, Etfbkmt,
Gtse1, Zscan5b, Bkgd, Ca8, Otub2, Ddah1, Nupr1, Spc25, Nr3c1, Txnrd1, Pdpk1, Traf3ip2, Jam3, Lbp, Dut, Itsn2, Commd3, Dmgdh, Nim1k, Plk2, P2ry2, Psd3, Pdcl3, Nrg1, Sgf29,
Arsb, Ltbp4, Hmmr, Cenpm, Mybl2, Pcsk7, Abca8, Nudt5, Loxl2, Ca1, Adh7, Ppif, Ppia, Tmem120a, Mmp14, Svop, Cav2, Tubgcp2, Ift122, Rnf39, Pln, Papss2, Dip2c, Aig1, Hamp,
Zdhhc23, Pafah1b3, Tmem47, Cyp1a1, Armc9, Polr3f, Hectd1, Timp3, Stx2, Ldlr, Ddias, Ca2, Adh4, Tyms, Pttg1, Rbck1, Ccdc34, Ssx2ip, Camsap2, Glyctk, Nr1i3, Apoa4, Ephx1, Fam13b, Slc46a1,
Stau2, Gstp1, Plcxd2, Acad9, Map3k20, Abtb3, Psma7, Sh3glb1, Zfp612, Extl1, Clybl, Hao2, Nrbp2, Hdac2, Btg2, R3hdm2, Ccnd1, Alas2, Slc35f5, Tpm2, Tmem135, St8sia1, Tent5c, Zfp503, Uba5,
Phlda3, Ppp2r5e, Glyatl2, Gpx2, Inhbc, Hacl1, Atf5, Lrp5, Ppm1a, Rexo4, Zfp318, Hsph1, Gstm4, Mlc1, Pklr, Cog3, Mgat4b, Aco1, Abcb10, Cyp4f17, Lrp3, Aplnr, Arpp19, Aurkb, Glrx3,
Hspa4l

Gene set: 3d AAF
